# Cardiogenol-C

Organism: Homo sapiens
Source: Enrichr library LINCS L1000 Chem Pert Consensus Sigs
Set type: genes differentially expressed after treatment with a drug or compound
Resource: https://maayanlab.cloud/sigcom-lincs/#/Download

Up-regulated or higher (243):
ABCD3, ADAM28, ADH5, ADRB2, AFP, AHNAK2, AKR1B1, AKR1B10, AKR1C1, AKR1C2, AKR1C3, ALB, ALDH1A1, AMBP, ANKRD46, ANXA3, ANXA5, APBB2, APOH, ARG1, ARL4A, ASRGL1, AZGP1, AZU1, BASP1,
BAX, BCAS1, BEX3, BIRC3, BPI, BTBD3, C4BPA, C4BPB, CA2, CAMP, CANT1, CARD10, CAST, CCL19, CCL20, CCNA2, CD40, CDC25B, CDC42EP4, CDCA4, CDS1, CEACAM8, CHST2, CLC, CLDN1,
CLGN, CLTB, CLU, COG2, COL17A1, CP, CPA3, CPB1, CPOX, CPS1, CRISP3, CSF2RB, CSTA, CTSG, CXADR, CXCL1, CXCL10, CXCL13, CXCL14, CXCL8, CXCL9, DCK, DCPH1, DDB2, DEFA4,
DIMT1, DPH5, DUOX2, DUT, EEF1A2, EFNA1, EIF4EBP2, ELANE, ETHE1, ETNK1, F2RL1, FABP5, FCER1A, FGB, FGFR3, FGG, FKBP1B, FSCN1, FST, G0S2, GABRP, GATM, GBP1, GLCE, GNAI1,
GPX2, GSTM3, GTPBP8, HAUS4, HBZ, HIC2, HIGD1A, HLA-DPB1, HP, HPRT1, HSPA2, IKZF1, IL32, IL6ST, KCNH2, KHDRBS3, KRT14, KRT23, L1TD1, LCMT2, LCN2, LEPR, LIMK2, LMO2, LSM5,
LSM6, LYZ, MAGEA3, MAGEA6, MARCKS, MDK, MFAP3L, MGLL, MID1IP1, MINPP1, MMD, MMP10, MMP7, MMP9, MS4A3, MSRB1, MTUS1, MYB, MYRF, NAT1, NCK2, NDN, NDRG2, NEFH, NOP16,
NPM3, NPTX2, NPY1R, NRIP1, NUP54, OLFM4, ORC1, ORM1, OSR2, PDCD2, PDZK1, PF4, PID1, PLAC8, PLAT, PLBD1, PNMA1, POLR2I, PRG2, PRKACB, PRKAR2B, PRSS12, PRSS21, PSAT1, PSTPIP2,
PTX3, PUDP, RAB40B, RAD51, RAP1GDS1, RBM3, RBP4, RIDA, RNASE2, RNASE3, ROBO1, RPS27L, RRP12, RTN1, S100A12, S100A8, S100A9, S100P, SCG5, SCGB2A1, SCGB2A2, SCYL3, SERPINA1, SERPINA3, SERPINA5,
SERPINB2, SERPINB5, SERPINE2, SLC7A11, SMC1A, SNAI2, SNRPD2, SOD2, SPINK2, STAR, STEAP1, STOM, SUB1, TBC1D9, TBX3, TCIM, TCL1A, TCN1, TEX10, TFF1, TGFBR2, TIMM17B, TIMM9, TLE1, TMEM106B,
TMEM14A, TMEM165, TMEM176A, TMEM176B, TMOD1, TMPRSS4, TNFRSF21, TRIM29, TSPAN12, TSPO, TUBB6, TXNDC9, UBR7, USP46, VAV3, WASL, WDR7, WNT5A

Down-regulated or lower (242):
ACAT1, ACLY, ACTB, ADA, ADCY1, ADCY2, ADCY7, ADGRE2, ADGRF5, ALDH2, ALDH5A1, AMIGO2, APLP2, APOBEC3G, AQP3, ARCN1, ARHGEF2, ASPN, ATF3, ATF4, ATP10A, BAG6, BAZ2B, BCL6, BIN2,
C5AR1, CALHM2, CAPG, CARMIL1, CBLB, CCL18, CCNB1IP1, CD44, CD55, CD99, CDC20, CHEK1, CHI3L1, CHI3L2, CLDN7, CLEC3B, CLIC1, CLTC, COBL, COCH, COL11A1, COL5A2, COL6A1, COL6A2, COLEC12,
COQ8A, CRIP1, CRIP2, CSGALNACT1, CTNNB1, CYP1A2, CYP1B1, CYP51A1, DDAH2, DDIT3, DDIT4, DDX3Y, DEAF1, DHCR7, DHTKD1, DNAJA1, DNAJB1, DNTT, DSP, DSTN, DUSP2, ECM1, EFHD1, EGFL6, EIF1AY,
EIF2S2, FABP7, FADS2, FASN, FBP1, FLNA, FMO2, FOLR1, FRY, FUT9, GADD45B, GALNT3, GLO1, GLS, GNAS, GOLT1B, GPX3, GRINA, GSTT1, HACD1, HERC6, HERPUD1, HIBCH, HMGCS1, HMOX1,
HOMER3, HPCAL1, HSD17B12, HSP90AB1, HSP90B1, HSPA1A, HSPA5, HSPA6, HSPA8, HSPB8, IARS2, ID4, IDI1, IFI27, IFI44L, IFI6, IFIT1, IFITM1, IFITM3, IGFBP5, IGHMBP2, INHBA, INPPL1, IRF7, ISG15,
JCHAIN, JUND, KBTBD11, KCNN4, KDM5D, KLF6, KRT18, KRT7, KYNU, LAMP3, LAP3, LAT2, LCK, LDB2, LHFPL2, LIMCH1, LMO3, LRRC32, LTBP3, MAMLD1, MARCO, MCAM, MCUR1, MICAL2, MN1,
MPDZ, MPP1, MPPED2, MSMO1, MTA1, MX1, MX2, MXI1, MXRA7, MZB1, NFIB, NGRN, NOTCH3, NPIPA1, NPIPB3, NUP85, OAS1, OAS2, OAS3, OGT, P4HA1, PAPSS2, PARP2, PCK1, PGC,
PHTF1, PIK3C2A, PLXND1, PMP22, PNMA2, PODXL, POSTN, PPP1R15A, PTPRK, RAB11FIP1, RAB25, RAB6A, RANBP9, RCBTB2, REEP5, RPS4Y1, RSAD2, S100A7, SAT1, SC5D, SCD, SCFD1, SCN3A, SEL1L3, SERINC1,
SFTPA2, SFTPB, SFTPC, SLC1A1, SLC3A2, SLC46A3, SLC7A5, SOBP, SPARC, SPOCK2, SQLE, SRPRA, SRSF6, SS18L1, ST14, ST3GAL5, STT3A, TBC1D1, TCTA, THBS2, TLK2, TLR4, TM7SF2, TM9SF3, TMBIM6,
TMEM41B, TNS1, TOX, TPD52, TREM1, USP9Y, WNK1, XPOT, XRCC5, YES1, YWHAZ, ZNF266, ZNF331, ZNF711, ZNF83, ZNF91, ZSCAN18
